# GENES_CORRELATED_WITH_MDM4_DEPENDENCY

Organism: Homo sapiens
Source: MSigDB 2026.2.Hs, computational perturbation signatures

Genes correlated with the sensitivity to CRISPR knockdown of gene MDM4. The procedure to generate this gene set is as follows: we began by generating a CRISPR sensitivity vector using the negative relative cell viability readouts from the DepMap CRISPR screen (release 25Q3, Broad Institute) for gene MDM4. We aligned this dependency data with DepMap global mRNA expression data (CCLE mRNA, release 25Q3), retaining only the 1,106 cell lines present in both datasets. The overlapping samples were randomly partitioned into a Training Set (66%) and a Test Set (34%). Using an information-theoretic association metric, we quantified the association between the CRISPR dependency target and the mRNA expression of every gene in the training set. This process ranked genes based on how closely their expression aligned with the specific gene MDM4 CRISPR dependency. Subsequently, we performed a gene set optimization procedure. Using varying numbers of the top-ranked genes we constructed candidate gene signatures. We then computed the association of their ssGSEA-derived enrichment scores against the CRISPR target, and identified the gene set size that maximized the association score in the training data. This procedure defined the final genetic perturbation-based gene set for gene MDM4. Finally, we validated the gene set against the target in the test set to ensure it exceeded a minimum association threshold (0.20).

Members (20):
RRM2B, AEN, BAX, FDXR, DDB2, TNFRSF10B, RPS27L, SESN1, TRIAP1, CCNG1, EDA2R, BBC3, PTCHD4, RPL22L1, ZMAT3, CDKN1A, ACTA2, RPL3, MDM2, PHLDA3
